# Consequences Splice Myelodysplastic Syndromes GSE128429 1

Organism: Homo sapiens
Source: Enrichr library RNAseq Automatic GEO Signatures Human
Set type: genes differentially expressed between conditions of a GEO RNA-seq study

Up-regulated or higher (250):
ABC7-481722F1.1, ABHD1, AC006033.22, AC006987.6, AC012314.19, AC019185.2, AC107081.1, AC136352.3, AC241585.1, AC245100.1, ACP4, ADCYAP1, AGBL3, AL358852.1, AL672296.1, ALG1L2, ANKRD20A5P, ANXA2R, AP000769.1, AP003068.18, APOF, APOLD1, ARHGAP44, ASNS, ASPDH,
ATP5PBP1, AURKAP1, B4GALNT2, BTBD18, C11orf71, C12orf57, C19orf67, C20orf144, C4orf36, CACNA1D, CALD1, CATIP, CATSPER2P1, CBX3P2, CBX5P1, CCDC39, CDHR5, CDIN1, CEP295NL, CFAP92, CFB, CH17-270A2.2, CHST1, CICP4, CIMAP1A,
CIMIP2A, CLCN7, CTC-281F24.5, CTC-479C5.6, CTD-2623N2.3, CUEDC1, CYP2T1P, CYP4F30P, DMBX1, DOC2GP, DOCK3, DOCK8-AS1, DPPA5P4, DRC1, DRC8, DUOX1, DUXAP7, DYNC1LI2, DYNLT2, DYNLT4, EEF1A1P25, EFCAB6, ERV3-1, ETV1, EXOSC2,
FAM131C, FAM174B, FAM27B, FAM27E3, FKBP6, FRA10AC1, FSIP2, GDAP1L1, GPC6, GPR61, GPRASP1, GTF2IRD1P1, H2AB3, H2AC19, H2BC16P, H2BC20P, H2BC6, H4C8, HAL, HCG27, HECTD2, HERC2P5, HERC2P8, HEXIM2, HOMER1,
HOXA2, HOXB13, HS3ST5, HYAL1, IFT122, IFT80, IGHJ2P, IGSF5, IGSF9, IL18BP, IL27, INTS4P1, KATNIP, KHDC4, KIAA0319, KLHL31, KLK4, KLLN, KRT26, KRT8P26, LEKR1, LOXHD1, LYPD8, MACROD2, MAGI3,
MAGIX, MCF2L2, MECOM, MEIOC, MMP24, MPZ, MUC5B, MYLIP, MYO7B, NABP1, NANOS3, NBEAP1, NEBL, NEGR1, NEK10, NEK11, NOTCH4, NR5A2, NUP210L, OCRL, OR10AE1P, OR7E140P, OR7E7P, P2RX2, PADI3,
PDE6H, PEX16, PGC, PHEX, POLR1HASP, PPIL6, PRR25, PRRG2, PRSS12, PTCH2, PTH2R, RANBP17, RARRES2P1, RD3, RNF39, RP11-111M22.2, RP11-1280N14.3, RP11-12A20.4, RP11-12A20.6, RP11-140L24.4, RP11-141C7.5, RP11-163E9.2, RP11-195F19.5, RP11-211G3.2, RP11-248C1.3,
RP11-262H14.5, RP11-288K12.1, RP11-327P2.7, RP11-386I23.1, RP11-403P17.5, RP11-432B6.3, RP11-446E9.1, RP11-44M6.3, RP11-452J6.2, RP11-578F21.1, RP11-603J24.7, RP11-727F15.14, RP11-834C11.7, RP13-766D20.1, RP4-669L17.8, RPS4Y2, RSL24D1P8, S1PR3, SACK1A, SCGB3A2, SDR42E2, SENP3-EIF4A1, SEPTIN14, SEPTIN7P9, SEZ6,
SHOX2, SIGLEC18P, SLC35G6, SLX1B, SPAG6, SRPK2, ST20-MTHFS, ST7L, STAG3L2, STAG3L3, STMN1P1, SUMO1P1, TAC4, TBL1YP1, TEX22, TGM1, TIMM10B, TMC4, TMEM107, TMEM184A, TPPP3, TPRG1, TRGV5, TRGV9, TSNAX-DISC1,
TTC14, TTC34, TTLL13, UBXN4, UNC5A, VIT, VN2R17P, WDR74, XXBAC-BPG248L24.12, ZBED2, ZC3H12B, ZCWPW1, ZNF117, ZNF354B, ZNF385B, ZNF397, ZNF439, ZNF483, ZNF493, ZNF511-PRAP1, ZNF596, ZNF793, ZNF814, ZNF816-ZNF321P, ZSCAN31

Down-regulated or lower (250):
MRPS18A COG2 KDM2B FLNB NDFIP1 DECR2 RBP4 TFCP2L1 SAMD1 GSTP1 FOXM1 CDCP1 YWHAH POLR3C PRRG4 TRAPPC2L HEXB TSHZ1 CD300LF NCAPD3 ABCD3 SESN3 DCK ETFB SUV39H1
NACC1 RAB7A ETFDH SMARCD2 SHC1 LTAP1 SAE1 TSPAN14 BRME1 IDH2 SLC1A5 P2RY2 CAMSAP1 INTS14 OXCT2 GCNT1 H2AX IGHM CPVL RETREG3 ST14 ATL3 API5 UBR7 PPP1R8
PARVB RP11-977G19.10 RMI2 ABHD17C SGPL1 NRF1 SNX8 ABRAXAS2 SLC7A1 FEN1 MIS18A ARCN1 AC104057.1 TIMP1 FSAF1 NRSN1 HMOX1 CDYL ZNF727 BABAM1 LRRC8D FUCA1 SPPL3 GOLPH3 BRD3
MAPRE2 FXR2 MOB2 PAQR4 ENDOG MCM2 ABL1 PRX SLC7A10 TMEM9 ECI1 GFI1B YIPF2 UBE2T FBP1 GTF2A1 STARD8 MTMR12 CHSY1 PEX13 LYZ GAS2L1 KANK2 TRIM36 RP11-989E6.13
PRRC2B TK1 VPS25 CHLSN RPRD2 KREMEN1 DOLPP1 DNAJC14 BIRC5 PSMD3 ZC3H3 CALM2 TIMP4 TACC3 NIBAN2 INTS5 WDR37 PIGS ATP6V0D1 MMP14 TTYH3 KIF11 NUP62 SPIN1 SPG7
HOXB2 CILK1 SLC25A42 SAC3D1 CSNK2A1 LBH TUBG1 ITGA7 CRAT ADCK2 TDG TCEA1 FGFR3 FBXO42 ANG CHST11 RANGAP1 PLEKHH3 CNPPD1 SNAP29 KLF1 MRGBP REEP4 RNF8 DNASE2
SLC22A5 CH507-42P11.8 ACADS CDR2L MIER2 TMBIM6 RNF2 ABCB10 LRRC47 CAT NECTIN2 DDI2 KEAP1 NFE2L1 EIF4BP6 RACGAP1 MARK2 SDC3 DAG1 CTR9 PPP1R3B NCAPH CSK ACAA2 DAQB-143M3.10
FBXW11 NFYC MEX3D SDHAF1 UBL4A ARPIN-AP3S2 AFTPH MINPP1 PTPA PIK3R2 TRPV4 IGSF3 CTD-2514C3.1 ZNF362 APEX2 GM2A CTNNA1 ACP5 PIP5K1A CDC20 CD151 FRMD6 GPA33 AP1B1 CAPNS1
GSR SPTSSA TUBA1B SNX30 GPAA1 SLC2A4RG PAK4 CPT1A TMEM203 CTD-2192J16.22 LPCAT3 FZD2 GCHFR TBCCD1 WDR81 ALDH16A1 ECH1 SP2 ATP1A1 MAGT1 ASF1B CLEC4G LIN54 MPST PHETA2
USP44 KIAA2013 EMILIN2 PHB2 HDAC1 NF2 ZNF618 PDK4 C5orf15 C6orf89 PRIM1 CORO1C PLEK2 NMT1 EIF3CL KCTD20 LMNB1 TMT1A HPS6 MRM2 RP11-673C5.1 ATG101 ZDHHC5 TMEM14C AC004057.1

Study: GSE128429
